Olanzapine_NCI-H1792
Homo sapiens, Harmonizome dataset Tahoe Therapeutics Tahoe 100M Perturbation Atlas

Olanzapine perturbation in NCI-H1792 cell line (Tahoe Therapeutics)

Set type: drug perturbation
Association: gene-drug perturbation associations by differential expression of gene following drug perturbation
Measurement: gene expression by RNA-seq

Increased expression (100):
- AKAP12 (A-kinase anchoring protein 12)
- SMAD3 (SMAD family member 3)
- HIVEP2 (HIVEP zinc finger 2)
- PCBP2 (poly(rC) binding protein 2)
- ABTB2 (ankyrin repeat and BTB domain containing 2)
- FN1 (fibronectin 1)
- TGM2 (transglutaminase 2)
- MYH9 (myosin heavy chain 9)
- SEPTIN9 (septin 9)
- NTN4 (netrin 4)
- HNRNPA1 (heterogeneous nuclear ribonucleoprotein A1)
- SOD2 (superoxide dismutase 2)
- MYC (MYC proto-oncogene, bHLH transcription factor)
- MAP4K4 (mitogen-activated protein kinase kinase kinase kinase 4)
- INTS6 (integrator complex subunit 6)
- ZSWIM6 (zinc finger SWIM-type containing 6)
- SERPINE1 (serpin family E member 1)
- NHS (NHS actin remodeling regulator)
- AADAC (arylacetamide deacetylase)
- GFPT2 (glutamine--fructose-6-phosphate transaminase 2)
- VEGFA (vascular endothelial growth factor A)
- HIPK2 (homeodomain interacting protein kinase 2)
- APLP2 (amyloid beta precursor like protein 2)
- NAV2 (neuron navigator 2)
- KSR1 (kinase suppressor of ras 1)
- LOXL2 (lysyl oxidase like 2)
- PMEPA1 (prostate transmembrane protein, androgen induced 1)
- SIPA1L1 (signal induced proliferation associated 1 like 1)
- ECE1 (endothelin converting enzyme 1)
- ARIH1 (ariadne RBR E3 ubiquitin protein ligase 1)
- FLNA (filamin A)
- PPP1R15A (protein phosphatase 1 regulatory subunit 15A)
- MYO10 (myosin X)
- STK38L (serine/threonine kinase 38 like)
- PABPC1 (poly(A) binding protein cytoplasmic 1)
- EEF2 (eukaryotic translation elongation factor 2)
- LHFPL2 (LHFPL tetraspan subfamily member 2)
- CEP250 (centrosomal protein 250)
- ADAMTS14 (ADAM metallopeptidase with thrombospondin type 1 motif 14)
- NCOR2 (nuclear receptor corepressor 2)
- LAMC1 (laminin subunit gamma 1)
- HMGA2 (high mobility group AT-hook 2)
- ABL2 (ABL proto-oncogene 2, non-receptor tyrosine kinase)
- CRIM1 (cysteine rich transmembrane BMP regulator 1)
- PLEC (plectin)
- MCL1 (MCL1 apoptosis regulator, BCL2 family member)
- ATXN1 (ataxin 1)
- GRB10 (growth factor receptor bound protein 10)
- RFFL (ring finger and FYVE like domain containing E3 ubiquitin protein ligase)
- ATP2B1 (ATPase plasma membrane Ca2+ transporting 1)
- RHCG (Rh family C glycoprotein)
- NEDD4L (NEDD4 like E3 ubiquitin protein ligase)
- GAREM1 (GRB2 associated regulator of MAPK1 subtype 1)
- ASPH (aspartate beta-hydroxylase)
- DIP2C (DIP2 acetate--CoA ligase C (putative))
- TGFB1 (transforming growth factor beta 1)
- PPFIBP1 (PPFIB scaffold protein 1)
- CTBP2 (C-terminal binding protein 2)
- COL7A1 (collagen type VII alpha 1 chain)
- CPNE1 (copine 1)
- MBNL1 (muscleblind like splicing regulator 1)
- IFI44L (interferon induced protein 44 like)
- GLS2 (glutaminase 2)
- IL1R1 (interleukin 1 receptor type 1)
- PLOD2 (procollagen-lysine,2-oxoglutarate 5-dioxygenase 2)
- GALNT18 (polypeptide N-acetylgalactosaminyltransferase 18)
- BRD2 (bromodomain containing 2)
- SHB (SH2 domain containing adaptor protein B)
- EPS8 (EGFR pathway substrate 8, signaling adaptor)
- MAFK (MAF bZIP transcription factor K)
- WLS (Wnt ligand secretion mediator)
- NEBL (nebulette)
- PRKCA (protein kinase C alpha)
- TBC1D8 (TBC1 domain family member 8)
- CORO1C (coronin 1C)
- NOTCH2 (notch receptor 2)
- HDAC4 (histone deacetylase 4)
- RNF144A (ring finger protein 144A)
- WWTR1 (WW domain containing transcription regulator 1)
- FLRT2 (fibronectin leucine rich transmembrane protein 2)
- SLC4A7 (solute carrier family 4 member 7)
- ATP2B4 (ATPase plasma membrane Ca2+ transporting 4)
- HIVEP3 (HIVEP zinc finger 3)
- YBX1 (Y-box binding protein 1)
- PALM2AKAP2 (PALM2 and AKAP2 fusion)
- SPTAN1 (spectrin alpha, non-erythrocytic 1)
- ERN1 (endoplasmic reticulum to nucleus signaling 1)
- FOSB (FosB proto-oncogene, AP-1 transcription factor subunit)
- PKM (pyruvate kinase M1/2)
- GALNT1 (polypeptide N-acetylgalactosaminyltransferase 1)
- SLIT2 (slit guidance ligand 2)
- DIAPH1 (diaphanous related formin 1)
- PDLIM5 (PDZ and LIM domain 5)
- TIMP2 (TIMP metallopeptidase inhibitor 2)
- OS9 (OS9 endoplasmic reticulum lectin)
- ALCAM (activated leukocyte cell adhesion molecule)
- SOX9 (SRY-box transcription factor 9)
- RCOR1 (REST corepressor 1)
- FTH1 (ferritin heavy chain 1)
- SIK3 (SIK family kinase 3)

Decreased expression (100):
NAMPT CXCL8 PDE4D TMSB10 OSMR TFPI2 PTGS2 GAPDH STC1 ZMYND8 CD55 HIF1A NPC1 RBM39 USP34 HSPA5 RBMS3 CYP1B1 APBB2 DPYD IER3 GOLGA4 NRG1 TPT1 LMAN1
LRRFIP1 LOX VIM ABCA1 RAB27B TM4SF1 BTG1 S100A6 ZEB2 EIF1 TAS2R14 WSB1 PTMA GCC2 PTPN12 RAB1A PSD3 TIMP1 IL1B DLG1 SERPINE2 ANTXR2 TMEM165 CDCP1 CDH13
ARHGAP5 IQGAP1 EREG CSGALNACT1 MEF2A RAI14 SCD NF1 RPS6KA3 RABGEF1 ADAMTS6 TMEM263 ENOSF1 RICTOR RPLP1 PGK1 SLC38A1 SNX9 RPL35A NPEPPS ETV6 HLA-B IFI16 IGFBP3 GNAS
NCOA7 RUNX2 SEMA3A ITGA2 MTSS1 MON2 PRRC2C DENND4A ENO1 RHOBTB3 RPS24 NGLY1 ANKRD12 ELL2 KMT2C FUT8 ZBTB20 DNAJC1 STAT1 ITGB1 GPC6 PAPPA PTGIS RPL34 VRK2
